Organism: Homo sapiens
Source: Harmonizome dataset LINCS L1000 CMAP Signatures of Differentially Expressed Genes for Small Molecules
Set type: small molecule perturbation
Association: gene-small molecule associations by differential expression of gene following small molecule perturbation
Measurement: gene expression by L1000 assay

Increased expression (7):
- CLU (clusterin)
- TXNRD1 (thioredoxin reductase 1)
- SPARCL1 (SPARC like 1)
- SYT1 (synaptotagmin 1)
- HMOX1 (heme oxygenase 1)
- MLLT11 (MLLT11 transcription factor 7 cofactor)
- CHIC2 (cysteine rich hydrophobic domain 2)

Decreased expression (8):
1060P11.3, CCND1, CPB1, FXYD3, IGFBP3, LAMB1, NRIP1, SPARC

Set: BRD-K18025010_-666_A375_6.0_h_10.0_um
